Organism: Homo sapiens
Source: Enrichr library LINCS L1000 Chem Pert
Set type: genes differentially expressed after treatment with a drug or compound
Resource: https://clue.io/

Up-regulated or higher (55):
- ABCC5 (ATP binding cassette subfamily C member 5)
- ACKR3 (atypical chemokine receptor 3)
- AHNAK (AHNAK nucleoprotein)
- ANK2 (ankyrin 2)
- ARL6IP5 (ARF like GTPase 6 interacting protein 5)
- BAG3 (BAG cochaperone 3)
- CALB1 (calbindin 1)
- CDC42 (cell division cycle 42)
- CDKN1C (cyclin dependent kinase inhibitor 1C)
- CLEC3B (C-type lectin domain family 3 member B)
- CLIC3 (CLIC family member 3)
- DCN (decorin)
- DNAJB2 (DnaJ heat shock protein family (Hsp40) member B2)
- GATA3 (GATA binding protein 3)
- GATM (glycine amidinotransferase)
- GPER1 (G protein-coupled estrogen receptor 1)
- H2BC5 (H2B clustered histone 5)
- HEBP1 (heme binding protein 1)
- HOXC6 (homeobox C6)
- HSPA2 (heat shock protein family A (Hsp70) member 2)
- HSPB8 (heat shock protein family B (small) member 8)
- IFI6 (interferon alpha inducible protein 6)
- IFITM2 (interferon induced transmembrane protein 2)
- ISG15 (ISG15 ubiquitin like modifier)
- LGALS1 (galectin 1)
- LRRFIP1 (LRR binding FLII interacting protein 1)
- MAOB (monoamine oxidase B)
- MGP (matrix Gla protein)
- MVP (major vault protein)
- MYH11 (myosin heavy chain 11)
- N4BP2L2 (NEDD4 binding protein 2 like 2)
- NDRG1 (N-myc downstream regulated 1)
- OBSL1 (obscurin like cytoskeletal adaptor 1)
- PBXIP1 (PBX homeobox interacting protein 1)
- PCDH9 (protocadherin 9)
- PRAME (PRAME nuclear receptor transcriptional regulator)
- PTGIS (prostaglandin I2 synthase)
- QPRT (quinolinate phosphoribosyltransferase)
- RBP1 (retinol binding protein 1)
- RGS5 (regulator of G protein signaling 5)
- RHOV (ras homolog family member V)
- RNASE1 (ribonuclease A family member 1, pancreatic)
- RTN2 (reticulon 2)
- S100A10 (S100 calcium binding protein A10)
- S100A11 (S100 calcium binding protein A11)
- S100A4 (S100 calcium binding protein A4)
- SCD (stearoyl-CoA desaturase)
- SEPHS2 (selenophosphate synthetase 2)
- SLC5A6 (solute carrier family 5 member 6)
- STOM (stomatin)
- TNS1 (tensin 1)
- TPSAB1 (tryptase alpha/beta 1)
- TSPYL5 (TSPY like 5)
- VDAC1 (voltage dependent anion channel 1)
- ZMYM2 (zinc finger MYM-type containing 2)

Down-regulated or lower (46):
- AZGP1 (alpha-2-glycoprotein 1, zinc-binding)
- BEX1 (brain expressed X-linked 1)
- BTG3 (BTG anti-proliferation factor 3)
- CCK (cholecystokinin)
- CCN1 (cellular communication network factor 1)
- CCN2 (cellular communication network factor 2)
- CHIC2 (cysteine rich hydrophobic domain 2)
- CPE (carboxypeptidase E)
- CXCL10 (C-X-C motif chemokine ligand 10)
- CXCL11 (C-X-C motif chemokine ligand 11)
- CXCL13 (C-X-C motif chemokine ligand 13)
- CXCL9 (C-X-C motif chemokine ligand 9)
- CYP3A5 (cytochrome P450 family 3 subfamily A member 5)
- ETS2 (ETS proto-oncogene 2, transcription factor)
- GJA1 (gap junction protein alpha 1)
- GUSBP11 (GUSB pseudogene 11)
- IGHM (immunoglobulin heavy constant mu)
- IGKV1-5 (immunoglobulin kappa variable 1-5)
- IGL (immunoglobulin lambda locus)
- JCHAIN (joining chain of multimeric IgA and IgM)
- LXN (latexin)
- MAFF (MAF bZIP transcription factor F)
- MAPKAPK5 (MAPK activated protein kinase 5)
- MARCKS (myristoylated alanine rich protein kinase C substrate)
- NAMPT (nicotinamide phosphoribosyltransferase)
- NR1D2 (nuclear receptor subfamily 1 group D member 2)
- OLFM1 (olfactomedin 1)
- P4HTM (prolyl 4-hydroxylase, transmembrane)
- PER1 (period circadian regulator 1)
- PNMA2 (PNMA family member 2)
- POU2AF1 (POU class 2 homeobox associating factor 1)
- PSD3 (pleckstrin and Sec7 domain containing 3)
- PTX3 (pentraxin 3)
- RPS5 (ribosomal protein S5)
- SCG5 (secretogranin V)
- SNRPB (small nuclear ribonucleoprotein polypeptides B and B1)
- SOD2 (superoxide dismutase 2)
- SOX9 (SRY-box transcription factor 9)
- SPARC (secreted protein acidic and cysteine rich)
- TMEM158 (transmembrane protein 158)
- TNFAIP6 (TNF alpha induced protein 6)
- UAP1 (UDP-N-acetylglucosamine pyrophosphorylase 1)
- VNN1 (vanin 1)
- XIST (X inactive specific transcript)
- ZNF91 (zinc finger protein 91)
- ZYX (zyxin)

Gene list: LJP008 MCF7 24H-PD-0325901-10
